Silenced gene: MCM7
Species: Homo sapiens
Database: CM4AI KOLF21J CRISPRi Gene Perturbation Atlas, Harmonizome

Up-regulated genes (335):
ABCB4, ACHE, ADAM11, ADAMTSL3, AHSP, AKNAD1, AKR7A3, ALOX5, ANKRD31, ANTXR2, AP3D1, APBB1IP, AREG, ARMCX5, ATP2B2, ATP5MC1, ATXN7L2, B3GNT3, BARD1, BCL2L15, BRD3, BRMS1, C15orf61, C1orf116, C1orf74,
C2, C2orf80, C4orf33, C8orf48, CA10, CA13, CALB2, CALHM2, CCDC172, CCDC61, CCDC85A, CCNA1, CD72, CD79B, CDC42EP1, CDH4, CDK15, CDK5R1, CDKN2D, CERS3, CFAP221, CFAP61, CHRNA6, CHRNA9, CLDN23,
CMC4, CMPK2, CNGA1, COL4A3, COL8A1, COQ10A, CPED1, CPT2, CR2, CRYBA1, CRYGN, CRYZL2P-SEC16B, CTF1, CXorf58, CYP2F1, CYP4X1, CYP7B1, DALRD3, DCLRE1B, DDTL, DEF6, DIO2, DNAH11, DOK3, DSEL,
DUSP13B, DYNLT5, EEF1AKMT4, EGF, EHBP1L1, EIF3M, EMILIN2, EML5, ENKD1, EPHA3, ERO1B, EVA1A, EVI2B, F10, FAM13C, FAM151A, FANCD2OS, FBLN1, FBLN2, FBP2, FBRSL1, FCRL5, FDXACB1, FER1L6, FMO4,
FMO5, FRMD1, FUNDC2, FUT1, G0S2, GADD45G, GALR1, GARIN6, GAS2L1, GDF5, GDPD2, GDPGP1, GEMIN4, GJA1, GNAZ, GOLGA6L10, GPR162, GRM6, GSTM3, GSTM4, GUCA1B, H2AC4, HARS2, HAT1, HDAC11,
HENMT1, HHAT, HIF3A, HIPK4, HNRNPK, HOOK2, HPCA, HPS1, HRK, HSD11B1L, HSF5, HYKK, IER5, IGF2BP2, IGFL4, IGSF10, IKZF1, ILDR1, IQSEC3, IRF4, IRF5, IRF6, ISG20, JCAD, KCNJ12,
KCTD20, KLHL17, KLK8, LAIR1, LAT, LGR6, LIMK2, LIN7B, LKAAEAR1, LOC730098, LRRC27, LRRC3, LRRC36, LRRC37A2, LRRC8E, LRRTM1, LRRTM2, LY6G5B, MAFB, MAGEL2, MANSC1, MAP1LC3A, MATN3, MEIOB, MIEF2,
MN1, MPL, MPP3, MTUS2, MXRA8, MYO1D, MYO1H, MYOCD, NABP1, NCKIPSD, NDNF, NFKB2, NFKBIE, NGF, NR2E3, NRSN2, OGDHL, OTOG, PABIR3, PADI2, PCDHGB6, PCDHGB7, PDE1A, PDGFC, PELI3,
PHLDA3, PHYHIPL, PIGA, PIGO, PIH1D2, PIMREG, PLCD4, PLEKHG1, PLPPR4, PLSCR2, PLXNA4, PNMA2, PNPLA7, PON1, PON3, PP2D1, PPFIA3, PROX1, PRPH2, PRRT1, PSPH, PTGDS, PTPN14, PTPRE, PURA,
PXMP4, PYDC1, RAC2, RARB, RASD2, RASSF1, RBFOX1, RCAN2, RDH10, RELN, RGS22, RIN1, RIPOR3, RNF111, RNF112, RNF212B, RPH3A, RPP14, RUMY2, SAXO5, SCRT2, SEL1L3, SELENOH, SEMA3B, SEMA3C,
SGCE, SHISAL2A, SIGLEC10, SLC10A3, SLC10A6, SLC14A2, SLC27A3, SLC39A4, SLC5A12, SLC5A2, SLC9A7, SLFN12, SLFNL1, SLITRK4, SMARCB1, SMIM10L2A, SNN, SPDYE1, SPTLC3, SRRM5, SRSF5, ST6GALNAC1, ST8SIA1, STAC2, STAC3,
STEAP1, STRA6, SUSD4, SYT9, SYTL2, TAF1C, TDRD1, TEX36, TF, THEMIS2, TIE1, TIMM9, TINCR, TM6SF2, TM9SF2, TMC1, TMEM238, TMEM255B, TMOD1, TMPRSS13, TNC, TNFRSF13C, TNFRSF25, TOMM40L, TPBGL,
TRIM3, TRMO, TRPV5, TTC1, TUBA3D, TUBA8, TUBG2, TUBGCP6, UHMK1, UNC13D, UQCRHL, USO1, USP10, VBP1, VIM, VPS37D, VWA3A, WAPL, WASHC1, XCL1, YOD1, ZCWPW2, ZFAND2B, ZFTRAF1, ZNF230,
ZNF276, ZNF304, ZNF473, ZNF502, ZNF684, ZNF70, ZNF780A, ZNF823, ZNF862, ZSCAN1
